# Up-regulated Genes In Hippocampus Of 10 Mon HD Q175 Mice Vs Q20 GSE73503

Organism: Homo sapiens
Source: Enrichr library HDSigDB Human 2021
Set type: gene signatures collected for Huntington's disease research
Resource: https://www.hdinhd.org/

Genes (554):
ABCA1, ABCA6, ABCA7, ABCA8, ABCB10, ABCB6, ABCC1, ABLIM3, ACOX3, ACP3, ACY3, ADA, ADGRV1, ADSS1, AFF1, AFMID, AGTR1, AKR1A1, ALDH1B1, AMOTL1, ANAPC5, ANGPT1, ANKFN1, ANKRD39, ANKRD44,
ANLN, ANO2, ANXA5, APBB1IP, APEH, APOD, APOL1, APOL2, APOL3, APOL4, ARHGAP29, ARHGAP6, ARHGEF10, ARHGEF37, ARID5B, ARMCX5-GPRASP2, ARRDC1, ARRDC2, ARSB, ASL, ATAT1, ATG9A, ATG9B, ATP10B, ATP10D,
ATP11A, ATP6V1B1, BAIAP3, BAZ2B, BBX, BCHE, BCL2L11, BRCA1, BRINP3, BSCL2, BUB3, CA13, CACNA1G, CAMK2D, CAMK2G, CAMK2N2, CAPN5, CAPSL, CARHSP1, CASR, CAST, CBX2, CBX4, CBX8, CCDC136,
CCDC40, CCDC88B, CCL27, CD24, CD82, CDC14B, CDC14C, CDC45, CDH26, CDHR1, CDK18, CDKL1, CDKN1C, CDR2, CEMIP2, CEP135, CEP164, CFAP43, CFAP54, CHDH, CHRNA4, CHRNB4, CHTF18, CIDEA, CIRBP,
CITED2, CLDN14, CLEC14A, CLEC1A, CLEC9A, CLIC4, CNIH3, CNTN2, COBL, COBLL1, COL13A1, COL2A1, COL5A3, COL9A2, COLGALT2, COX6B2, CTNNA1, CTSZ, CUBN, CUL7, CYB5R3, CYBRD1, CYP27A1, CYP2J2, CYP4X1,
DCLK3, DCX, DDX21, DDX60, DEPP1, DLX4, DMGDH, DMRT2, DMRT3, DNAH11, DNAH12, DOC2A, DOCK7, DPYSL3, DST, DUSP15, E2F2, ECE2, ECH1, EFNB3, ELF1, EMILIN2, ENPP1, ENPP6, EPB41L4B,
EPC1, ERCC3, EYA4, FAH, FAHD2A, FAHD2B, FAM161A, FAN1, FAT1, FBL, FCHSD1, FGD3, FGF1, FGFR4, FHOD3, FIBIN, FIRRE, FKBP9, FLNC, FLOT1, FLOT2, FNDC1, FOLH1, FOLH1B, FOXC1,
FOXD1, FOXD2, FRMD4B, FZD5, FZD8, GAB2, GAB4, GADD45G, GALK1, GALNT6, GAP43, GARNL3, GGACT, GJB1, GLP2R, GNAI2, GNG11, GNG3, GNG4, GPC3, GPI, GPR62, GPRASP2, GPSM1, GPX1,
GRB10, GREB1L, GRID2, GSN, GSX1, GSX2, HACL2, HBQ1, HCN3, HEBP2, HEG1, HHIP, HJURP, HLCS, HOOK2, HOXA2, HOXA7, HOXC13, HOXC4, HOXC6, HR, HVCN1, IDO2, IFI27, IFI27L1,
IFI27L2, IFIH1, IGF2-AS, IGSF3, IL17RA, IL17RB, ILK, IRF7, ITGB7, JAKMIP1, KAT2B, KAT6B, KAZALD1, KCNE5, KCNT1, KCTD10, KHNYN, KIAA1755, KIF9, KLHL13, KLHL14, KPTN, KRT12, KRT28, LAD1,
LAG3, LAMA2, LAMC2, LCP1, LDLRAD3, LDLRAP1, LETM2, LGALS3BP, LGALS9, LGALS9B, LGALS9C, LGMN, LGR5, LHX4, LIN28B, LNX2, LPAR1, LRRC3, LTBP2, MAD1L1, MAGED2, MAGEL2, MAP3K20, MAP4K4, MARCHF8,
MARCKS, MB21D2, MED12, MEIS1, MGAT5B, MIF4GD, MINDY1, MOB3B, MRGPRE, MTSS1, MTURN, MX1, MX2, MYH3, MYO1E, MYT1, N4BP2, NAGK, NCAM2, NCAPD2, NCKAP5, NDUFV3, NEK5, NEO1, NEUROG2,
NFE2L3, NFYA, NFYC, NHLH2, NHSL1, NIPAL3, NMNAT3, NTSR1, NUP62CL, OASL2P, ODAD1, OLFM2, ONECUT1, ONECUT2, OSBPL5, OTOGL, OTUD7B, PAFAH1B3, PALD1, PALLD, PARM1, PARP12, PARP4, PAX2, PCDH10,
PCDH11X, PCDH11Y, PCDH15, PCDHB5, PDZRN3, PDZRN4, PFKP, PGD, PGM5, PHACTR2, PKD1L3, PLA2G4A, PLA2G4E, PLAGL1, PLCZ1, PLD1, PLEKHA6, PLPP2, PLPPR1, PLXDC2, PLXNB3, POFUT1, POLR2A, POLR3D, POU4F2,
PPFIBP1, PPL, PPP1R26, PPP1R3B, PRCD, PRDX4, PRIM2, PRKCQ, PRKG2, PROKR2, PRRG1, PRRG3, PRSS12, PSAT1, PSMB10, PSME1, PTPN21, PTPRO, PTPRVP, QSOX1, RACGAP1, RAG1, RAI2, RALGPS1, RASGEF1B,
RBMS1, RDX, REST, RFTN1, RHBDF1, RHOJ, RHOU, RIMS2, RND2, RND3, RNF122, RNF144A, RNF213, RNF38, RNF43, RRBP1, RSAD1, RSAD2, RSPH9, RSPO3, RTL3, RTL8A, RTL8B, RTL8C, RUNX2,
RWDD3, SAMHD1, SBF2, SCCPDH, SCML4, SCN3A, SCN5A, SCN7A, SCN9A, SCRN1, SDK1, SEC14L4, SEMA3A, SEMA3D, SEMA4D, SEMA6A, SERINC5, SERPING1, SFMBT2, SGPP2, SH3RF2, SH3TC2, SHMT2, SHOX2, SHROOM1,
SHTN1, SIRT2, SIX3, SKOR1, SLA, SLC12A7, SLC24A1, SLC45A3, SLC5A5, SLC67A1, SLC6A15, SLC6A20, SLC6A7, SLC9B2, SMOC1, SNCAIP, SORBS3, SORCS1, SOX11, SOX8, SPAG6, SPG11, SPINT2, SRPK3, SSC4D,
SSPOP, SSTR1, SSTR2, STAT6, STC1, STC2, STIL, STIM1, STMN1, STPG1, SYNE3, SYT9, SYTL2, TACC2, TAL1, TAP2, TBC1D16, TBC1D2B, TBC1D9B, TBL1X, TBL1Y, TBX5, TCFL5, TCIRG1, TDRD6,
TEKT5, TET1, TET2, TEX15, TFR2, TGFA, THBS1, THBS2, TIMP2, TJP2, TMC3, TMEM114, TMEM132E, TMEM150A, TMEM163, TMEM171, TMEM232, TMEM245, TMEM252, TMPRSS5, TMTC1, TNFRSF11A, TNFRSF13C, TNNI1, TOB2,
TP73, TRADD, TRAK2, TRIM26, TRIM56, TRIM66, TRMT2B, TRPA1, TSHZ1, TSPAN14, TUBA1A, TUBA1B, TVP23A, TWIST1, TYRP1, UBTD2, UCKL1, USB1, USP18, USP41P, USP48, USP6NL, VANGL1, VAT1, VILL,
VIM, VSX2, VWA3A, VWA5A, VWA5B1, WASF2, WDR6, WDR62, WDSUB1, WIPF1, WLS, WNT16, WNT3, WRAP73, WRN, XAF1, XRCC2, XRCC3, ZC3HAV1, ZDBF2, ZFHX3, ZFP28, ZGRF1, ZNF483, ZNF488,
ZNF503, ZNF740, ZSCAN21, ZYX

Study: GSE73503
